Lovastatin-450 mg/kg in Corn Oil-Rat-Liver-1d
Rattus norvegicus, Enrichr library DrugMatrix

Set type: genes differentially expressed in rat or human cells and tissues after a compound
Resource: https://ntp.niehs.nih.gov/drugmatrix/

Up-regulated or higher (307):
Aacs, Abcb11, Abcd3, Acaa1b, Acaa2, Acadl, Acadm, Acads, Acadvl, Acat1, Acly, Acox1, Acp2, Acsl1, Acsl3, Acss2, Adh1c, Adh4, Adora1, Adtrp, Afg3l2, Auh, Akr1c14, Akr1c3, Akr1d1,
Alad, Alas2, Aldh3a2, Amacr, Apoa1, Apoa5, Apoc1, Apoe, Arpin, As3mt, Asgr1, Asic3, Atp5mc3, Atp6ap2, B3GNT1, Bcap31, Bex3, Bmp1, Bri3, Btf3, Bud31, C5h1orf50, Calm2, Cast, Cavin3,
Ccdc126, Ccdc28a, Ccng1, Ccs, Cdh17, Cdkn3, Cdv3l1, Cela1, Cept1, Chchd3, Chmp5, Churc1, Cidea, Clk4, Cnn3, Comt, Copb2, Cops4, Cops6, Copz1, Cox7b, Cp, Cpt1a, Cpt2, Cr1l,
Crat, Crot, Ctsf, Cxhxorf38, Cyb5b, Cyp1a2, Cyp2c6, Cyp2e1, Cyp3a18, Cyp3a23-3a1, Cyp8b1, Ddx6, Decr1, Dhdds, Dnajb9, Dnmt1, Dpys, Dstn, Ebp, Echdc1, Egln1, Ehhadh, Ei24, Eif2ak4, Enpp2,
Epcam, Erlin1, F10, Fabp1, Fabp7, Fads1, Fads2, Fahd2a, Fasn, Fbxw5, Fdft1, Fetub, Fmo5, Furin, G6pc1, Gadd45a, Gars1, Gbe1, Gc, Gclm, Ghdc, Gjb1, Gk, Glul, Glyatl2,
Gspt1, H1f0, Hacl1, Hadh, Hadhb, Hao2, Havcr1, Herpud1, Hmgcr, Hnrnpk, Hnrnpm, Hp, Hrg, Hsd17b2, Hsd17b7, HSD3B, Hsd3b7, Hspa8, Hspb8, Iars1, Ibsp, Icam1, Idi1, Ifngr1, Il6r,
Immt, Inmt, Insyn1, Itih4, Jade1, Katnbl1, Klf9, Pnp, Lactb2, Lamp2, Lamtor4, Ldha, Ldhal1, Ldlr, Lrba, Lsr, Lss, Ltap1, Macrod1, Mat1a, Me1, Mfsd2a, Mgat4b, Mpnd, Mrfap1,
Mrnip, Mrps27, Mrps5, Msmo1, Mst1, Mtarc2, Mtus1, Mvd, Mvk, Ndufa3, Ndufb5, Ndufb7, Nedd4, Nfe2, Ninj1, Nme3, Nop53, Nr1d2, Nr1i2, Nrep, Nsdhl, Nudt7, Nupr1, Optn, Orm1,
Osbpl9, Pacc1, Pah, Park7, Pbld1, Pdia3, Perp, Pex5, Pfkfb1, Pgap6, Pgrmc1, Pgrmc2, Pip4p1, Plekhb1, Plpp3, Pmpca, Pmvk, Pnpla2, Pold4, Pon1, Pon2, Ppcs, Ppdpf, Ppie, Ppp2ca,
Psat1, Psma4, Psma5, Psmb7, Psmc1, Rabep1, Rad23b, Rbbp7, Rbm8a, Rcl1, Rdh11, Rdh7, Reep6, Retsat, RGD1565157, Rnase4, Rnf10, Rnf130, Rps19, Rpsa, Rsl1d1, Sar1b, Sc5d, Scarb1, Sdf4,
Secisbp2l, Selenbp1, Serpina10, Serpina3c, Sft2d2, Shfl, Shmt2, Slc22a1, Slc25a10, Slc25a33, Slc2a2, Slc37a4, Slc3a2, Slc4a4, Slc6a13, Snrpel1, Sorbs1, Spcs3, Sqle, Stap2, Stbd1, Stt3b, Sult1a1, Sult1b1, Sult1e1,
Swi5, Sypl1, Tfam, Thnsl2, Timm8a1, Tln2, Tmem14c, Tmem218, Tmem223, Tmem254, Tmem97, Tprg1l, Trim5, Tsen34, Tuba1b, Txnip, Ube2f, Ube2l6, Ugdh, Upb1, Urod, Use1, Usp18, Vdac2, Vdac3,
Vkorc1, Vmp1, Vnn1, Vps51, Vrk3, Ywhah, Zfp354a

Down-regulated or lower (293):
Apoa2, Egfr, Lrp1, Znrf1, Mrpl18, Mif, Lman1, Coa5, Polg2, Smad5, Cideb, Rpl29, Cmbl, Csrp1, Apcs, Akr7a3, Depp1, Carhsp1, Nubp1, Papss2, Vps29, Pck1, Sert1, Kmo, Hprt1,
Rnf8, Kcna2, Tacr1, Fbxo9, Erp29, Ahcy, Pdlim1, Azgp1, Tmem176a, Prph, Pxmp2, C4bpa, Ndufb11, Smpd1, Psma1, Psma6, RGD1561181, Tubb4b, Snw1, Rpl10a, SULT1C1, Rps6, Ctdsp1, Id3, Eef1b2,
Stac3, Dgat2, Etfb, Dhtkd1, C18h18orf32, Sdf2l1, Nsun2, Capn15, Fth1, Cdh1, Rpl32, Tat, Canx, Serp1, Nt5e, Dcxr, Rpl39, Ppp4r3a, Cth, Rab11a, Nedd8, Kynu, Cyp4f6, Gamt, Usp3,
Gnb1, Serping1, Mpc1, Tbce, Tmed7, Tpt1, Rnls, C1qbp, Ssr2, Rpl12, Abcc6, Sds, Slc25a3, Cxxc5, Bsg, Ctss, Gnmt, Cox19, Bmal1, Abca8a, Slc22a7, Abcb6, Abhd14b, Mag, Uqcrc2,
Bola3, Atp5pb, C17h6orf62-ps1, C1qb, Hmga2, Tmem256, Tmem205, Ppa1, Cyb5a, Prpsap2, Tmed10, Gda, Rps3a, Banf1, Nit2, Clp1, Tmed2, Lamp1, Csad, Maob, Pgam1, Hsd17b6, Pfdn5, Ephx1, Tst,
Rps20, Clpx, RGD1564906, Cpb2, Agt, Mgst1, LOC302085, Tfrc, Isca2, Popdc2, Pttg1ip, Pnrc1, Tsku, Ppp1r3c, Avpr1a, Cisd1, Phlda3, Pabir1, Nfe2l2, Zfp36l1, Glod5, Mrps12, Dnajc3, Dusp2, Acy1,
Tyrobp, Alcam, Mal2, Hhex, Rbis, Ctsc, Psmb10, Dnase1l3, Pgk1, Srsf5, Pdia4, Abtb2, Serpind1, Acta2, Scp2, Gstt3, Mrpl16, Rraga, Mtch2, Ca3, Mmp2, Nr1h3, Tbca, Itih3, Urah,
Eif4a1, Ugp2, Sumo3, Smim14, Gsr, Srd5a1, Tnf, Cd74, Snrnp25, Ddc, Cxcl9, Rpl6, Gnpnat1, Alb, Adora3, P4hb, Tram1, Mrpl28, RT1-Da, Cfi, C3, Cycs, Dio1, Aox1, Gck,
Osgin1, Psmb4, Hebp1, Dpyd, Slc22a18, Tars1, Slc25a25, Nlgn2, Rps17, Fgb, Ece1, Creld2, Spp2, Psmd2, Sdhb, Cd302, Akap4, C5l1, Mrpl15, Dapk1, Rps8, Nqo1, Mgat3, Grhpr, C1qa,
Inhbe, Slc40a1, Ran, Gclc, Cyp51, Zfhx4, Slpi, Khk, Rpl35a, Rrp7a, Ccl6, Hspa5, Phb2, Rbp1, Serpina3m, Akr1a1, LOC120101643, Proc, Tm4sf4, Cdc50a, Pigr, Cyp7a1, Nme1, Sult2a1, Gsta2,
F5, Tmed9, Otc, Hal, Gldc, Nit1, Ccdc47, Selenop, Hacd2, Pecr, Mdh2, Nr0b2, C4bpb, C9, Rida, Fkbp11, Mtor, Cops9, Rps11, Cxcl12, Cyp2c22, Eif4g2, Nipsnap1, Gstm1, Chst10,
Rpl10, Rps15, Baat, Uso1, Aspg, Map2k5, Hspe1, Tcp1, Serpina3n, Echs1, Ndufb8, Prdx1, Prodh2, Msrb1, Pdia5, Pts, Haao, Atp5mc1
